# LJP007 PC3 24H-sirolimus-10

Organism: Homo sapiens
Source: Enrichr library LINCS L1000 Chem Pert
Set type: genes differentially expressed after treatment with a drug or compound
Resource: https://clue.io/

Up-regulated or higher (98):
ISLR, CYP4B1, RGCC, P4HTM, ZBTB16, FXYD3, CLIC5, RBP4, CMAHP, SLC1A1, SMAD7, BTG1, TSPAN1, CEACAM5, DEPP1, IFI27, LYPLA1, JADE2, SCGB2A1, LAMA3, FGFR2, MNAT1, CES1, C1S, PCOLCE,
CCN2, LAMA5, SERPINA5, CRIP1, MUC16, SCGB1D2, FGG, HP, SIK1, GABRP, TP53, PBXIP1, WEE1, EPHX1, PLPP2, S100P, CDH11, CDKN2A, ACACB, LTBP2, TRIB2, CTSA, AGR2, PRSS23, TF,
COBL, MAFF, LBH, XYLT1, GALNT7, DEFB1, CCN1, TPP1, SERPING1, SLC26A2, TST, CEACAM6, SLC2A10, C2CD2, ELF3, NET1, GPNMB, TGM2, KRT19, MGLL, C1R, TSPAN13, RAPGEF2, CRIM1, ATP9A,
MAST4, NEDD9, SGK1, SFRP4, DAB2, UPK1B, FBLN1, SSBP2, SELENOP, H1-2, KRT23, KRT7, CP, PCMTD2, EFEMP1, SPRY1, RND3, MET, DDX42, PDGFRA, SERPINA3, MSLN, CPB1

Down-regulated or lower (63):
- ADORA2B (adenosine A2b receptor)
- AK4 (adenylate kinase 4)
- H4C3 (H4 clustered histone 3)
- HSPA8 (heat shock protein family A (Hsp70) member 8)
- COMMD8 (COMM domain containing 8)
- EIF4EBP1 (eukaryotic translation initiation factor 4E binding protein 1)
- RAD51C (RAD51 paralog C)
- H2AZ1 (H2A.Z variant histone 1)
- PLOD2 (procollagen-lysine,2-oxoglutarate 5-dioxygenase 2)
- CDH1 (cadherin 1)
- SHCBP1 (SHC binding and spindle associated 1)
- TYRP1 (tyrosinase related protein 1)
- KRT14 (keratin 14)
- NEFL (neurofilament light chain)
- RGS2 (regulator of G protein signaling 2)
- CD44 (CD44 molecule (IN blood group))
- HSDL2 (hydroxysteroid dehydrogenase like 2)
- CGRRF1 (cell growth regulator with ring finger domain 1)
- TLR4 (toll like receptor 4)
- CCNE2 (cyclin E2)
- SHB (SH2 domain containing adaptor protein B)
- TYR (tyrosinase)
- IL1RN (interleukin 1 receptor antagonist)
- MLANA (melan-A)
- PTGS1 (prostaglandin-endoperoxide synthase 1)
- SERPINE2 (serpin family E member 2)
- PUF60 (poly(U) binding splicing factor 60)
- SLC43A3 (solute carrier family 43 member 3)
- TNIK (TRAF2 and NCK interacting kinase)
- ENO1 (enolase 1)
- BNIP3 (BCL2 interacting protein 3)
- DES (desmin)
- NMU (neuromedin U)
- AK2 (adenylate kinase 2)
- GAL (galanin and GMAP prepropeptide)
- EIF5A (eukaryotic translation initiation factor 5A)
- LAPTM4B (lysosomal protein transmembrane 4 beta)
- PDLIM3 (PDZ and LIM domain 3)
- FABP7 (fatty acid binding protein 7)
- PRPF4 (pre-mRNA splicing tri-snRNP complex factor PRPF4)
- WWTR1 (WW domain containing transcription regulator 1)
- LRP8 (LDL receptor related protein 8)
- BCHE (butyrylcholinesterase)
- CX3CR1 (C-X3-C motif chemokine receptor 1)
- HSPA4L (heat shock protein family A (Hsp70) member 4 like)
- RFC2 (replication factor C subunit 2)
- PARP2 (poly(ADP-ribose) polymerase 2)
- MYBPC1 (myosin binding protein C1)
- PCP4 (Purkinje cell protein 4)
- PAICS (phosphoribosylaminoimidazole carboxylase and phosphoribosylaminoimidazolesuccinocarboxamide synthase)
- CD99 (CD99 molecule (Xg blood group))
- TTN (titin)
- IFRD2 (interferon related developmental regulator 2)
- ASF1B (anti-silencing function 1B histone chaperone)
- CCNA2 (cyclin A2)
- MATN2 (matrilin 2)
- JPT1 (Jupiter microtubule associated homolog 1)
- S100A7 (S100 calcium binding protein A7)
- MRPL3 (mitochondrial ribosomal protein L3)
- TYMS (thymidylate synthetase)
- TMEM38B (transmembrane protein 38B)
- HSPD1 (heat shock protein family D (Hsp60) member 1)
- GPRC5B (G protein-coupled receptor class C group 5 member B)
